Gene list: Dichlorvos-17 mg/kg in Water-Rat-Liver-1d
Species: Rattus norvegicus
Database: Enrichr library DrugMatrix
Set type: genes differentially expressed in rat or human cells and tissues after a compound
Resource: https://ntp.niehs.nih.gov/drugmatrix/

Up-regulated or higher (301):
A2m, Abat, Abcb11, Abcb6, Abcc6, Acaa1b, Acadl, Acadm, Acadvl, Actl6a, Adra2b, Alad, Amacr, Amfr, Anapc11, Apoa1, Apoa2, Apoa5, Apoc1, Arl1, Arl4a, Arpin, Asgr2, Atg101, Atp1b1,
Atp6v1c1, Baat, Babam2, Bloc1s2, Bnip3l, Bola1, Bud31, C18h18orf32, C5h1orf50, Ccdc22, Cd302, Cdh17, Cdip1, Chmp5, Ciao2a, Cib1, Cisd1, Clk4, Clpp, Cmbl, Commd7, Comtd1, Cops4, Cops6, Cops9,
Cox14, Cox19, Cpn1, Cpq, Cpt1a, Ctsf, Ctsl, Cul3, Cxcl1, Cxcl12, Cyp2a2, Ddc, Depp1, Dhrs1, Diaph1, Dnajc15, Dnase1l3, Dnpep, Dph3, Dpys, Dram2, Dus1l, Echdc2, Eef1b2, Eef2,
Eif2s1, Eif3g, Eif4a1, Eif5, Emc3, Enpp2, F10, Fabp7, Fads2, Fahd2a, Fam98a, Fasn, Fbxw5, Fcgrt, Fcna, Fetub, Fuca1, Gadd45gip1, Gars1, Gbe1, Gcgr, Gnmt, Grhpr, Grpel1, Gsta2,
Gstp1, Gusb, Haao, Hacl1, Hexa, Hmga2, Hprt1, Hsd17b2, HSD3B, Hspa13, Htra1, Inmt, Isca1, Isca2, Itga7, Itpa, Ivd, Jtb, Kat2b, Khk, Klkb1, Kmo, Lamp1, Lamtor4, Lhpp,
Lmbrd1, LOC366772, LOC679725, Lrrc42, Macrod1, Maml3, Manbal, Map2k5, Masp2, Mat1a, Mgmt, Mgst1, Mrpl15, Mrpl16, Mrpl28, Mrpl30, Mrpl9, Mrps23, Mrps33, Msrb1, Mtarc1, Mtarc2, Mterf4, Mvd, Mvk,
Nap1l4, Naxd, Naxe, Ndufa10l1, Ndufa3, Ndufa5, Ndufb8, Nedd8, Nit1, Nme3, Nop9, Npc2, Nsa2, Nsun2, Ntmt1, Nudt14, Nudt4, Nupr1, Os9, Pah, Papss2, Paxx, Pbld1, Pccb, Pck1,
Pdcd2, Pemt, Pfdn1, Pfkfb1, Pgcka1, Pgm2, Phpt1, Pigu, Pitpnb, Pkig, Plcg1, Pmpca, Pmvk, Pc, Pold4, Polg2, Polr2i, Pon1, Pop5, Ppa1, Ppcs, Ppdpf, Ppie, Prodh2, Prph,
Psmb3, Psmc2, Psmc4, Psmd13, Psme1, Puf60, Pxmp2, Pyroxd2, Qprt, Rab11a, Rab17, Rarres2, Rbbp7, Rbm10, Rdh11, Rdh16, RGD1561181, RGD1564906, RGD1565889, Rnpep, Rpl10, Rpl10a, Rpl12, Rpl21, Rpl32,
Rpl6, Rps10, Rps11, Rps15, Rps17, Rps19, Rps20, Rps3a, Rps6, Rpsa, RT1-Da, S100a4, Samm50, Sar1b, Sars1, Sc5d, Scp2, Sdc2, Sdhb, Sds, Serpina10, Serpina3n, Serping1, Sert1, Sertad1,
Sf3b2, Slc22a1, Slc22a18, Slc22a7, Slc25a25, Slc37a4, Slc46a1, Slco2b1, Smad5, Sparc, St3gal6, Stac3, Stat2, Stmp1, Stx5, Sult1e1, Tacr1, Tbca, Tcp1, Timm13, Tmem126a, Tmem147, Tmem14c, Tmem176a, Tmem223,
Tmem256, Tmem50a, Tnfrsf1a, Trap1, Tsku, Tst, Ttc1, Ubl4a, Ubxn6, Ugdh, Upb1, Uqcc2, Urah, Urod, Use1, Uso1, Usp3, Uxt, Vamp5, Washc3, Wdr12, Wfdc2, Yipf1, Ythdf1, Zdhhc16,
Zfp36l1

Down-regulated or lower (299):
Adtrp, Pgam1, Atp5pb, Atp5mc3, Mxd4, C1qc, Akr1c14, Azgp1, Ndufv2, Stt3b, Stradb, Sod2, Fmo5, Abhd8, Fem1b, Slc10a1, Dstn, RGD1565157, Ebp, Manf, Asgr1, Hsd3b7, Retsat, Cpb2, Pacc1,
Glod5, Vdac3, Adh1c, Cyp7a1, Ttn, Tfrc, Lamp2, Fh, Orm1, Pabir1, Ankrd13c, Ndufs2, Mdh2, Bri3, Nnt, Ei24, S100b, LOC120102456, Serpina3c, Psmd11, Uqcrc2, Msmo1, Hp, Ldha, Myd88,
Selenop, Abi1, Gdi2, Hspa5, Comt, Serp1, Etfb, Hibadh, Psma5, G6pc1, Akap4, Vtn, Phlda3, C1s, Ndfip1, Decr1, Gamt, Sephs2, Pnrc1, Ppp1r3c, Atp5f1c, Nit2, Rps8, Smpd1, Bkgd,
C5h1orf210, Gjb1, C4bpb, Idi1, Pef1, Apcs, Psma4, P4hb, Serpina3m, Rpl39, Creld2, Nqo1, Mpc1, Glul, Cyp1a2, Chpt1, Inhbe, Hacd2, Atp5mc2, Rbis, Arhgef19, Cth, Ak3, Wsb2, Havcr1,
Crot, Slc7a12, Ccl6, Gda, Taldo1, Tm4sf4, Cyp2e1, Nsdhl, Tln2, Secisbp2l, Hspe1, Wbp2, Kcna2, Clec4f, Smim14, Itm2c, Asic3, Pon2, Itih4, Gc, Plpp3, Nipsnap1, Rpl23, Dnajc3, Sult2a1,
Cyp2c11, Tspan12, Cxxc5, Katnbl1, Papola, Slc19a2, C1h19orf12, Pcbp1, Ldhal1, Popdc2, Sod1, Ibsp, Ddx6, Rcbtb2, Cd14, Pgap6, Dmgdh, Pdia4, Stard10, Lypla2, Ctsc, Cp, Pts, Lman1, Bckdhb,
Rrp7a, Hao2, Canx, Insig2, Itih3, Mbl1, Pigr, Srd5a1, Pgk1, Cmpk1, Prdx1, Qki, Ghdc, Fah, C1qb, Psma1, Sec11a, Tpt1, Maob, Tubb4b, Rai14, Ces1c, Gnpnat1, Tsc22d1, Icam1,
Atp6ap2, Ncln, Tarbp2, Tram1, C3, Plau, Ca3, Arf4, Dcxr, Vmp1, Lage3, Nrep, Slco1a1, Cox5a, Enpp3, Creg1, Ugt2b15, Peli1, Psma6, Aadat, Akr7a3, Auh, Zfand6, Ephx1, Nipsnap3a,
Emc10, Plg, Reep6, C1qbp, Timm23, Immt, Kynu, Fgb, Furin, Slc6a13, Pdia3, Map4k3, Cltc, Esd, Ran, Nr1h4, Ppp2r1b, Cfi, Nme1, Atp5f1a, Gstm1, Gsta3, Etnk1, Acaa2, Swi5, Gpha2,
Rida, Apoe, C2, Dusp2, Selenof, Fads1, Hsd17b6, Tmed2, Rnf128, Ssr2, Snw1, Tmbim6, Cideb, Eci3, Rbp1, Fabp1, Vps51, G0s2, Otc, F5, Fbp1, Cela1, Nedd4, Nfatc4, Lypla1,
Atp5f1d, Dgat2, Rab5if, Tmed9, Vamp4, Zfx, Cyp51, SULT1C1, Serpini2, Shfl, Adora3, Snx3, Alb, Kdelr2, LOC685548, Sub1, Cyp2c22, Tmem205, Tnfrsf9, Hrg, Prdx4, Cyp3a23-3a1, Rnase4, Papolb, Spp2,
Rpl18, Mrps5, Slc25a3, Vegfa, Nme2, Hnrnpm, Ndufb10, Nfe2l2, Cdh1, Fth1, Lamtor2, Anp32a, Cdc42, Snrpel1, Ybx1, Tmed7, Tgoln2, Rbm25l1, Sec11c, Aldh6a1, Cycs, Acox2, Perp
